Organism: Homo sapiens
Source: CM4AI KOLF21J CRISPRi Gene Perturbation Atlas, Harmonizome

Up-regulated genes (227):
BTC GSTT2 TNFSF10 DERPC CAMTA2 GDF9 CCDC42 CPNE6 CATIP FOXP3 PTPRH SLC26A4 GJB1 KIF24 PMP2 CPA4 CD300LF INSYN2A BMP5 PCBP2 LRP12 SEPTIN12 DLX5 NLRP6 VRK1
IL2RA LPAR3 TNFSF11 WNT7B GPR12 ADAM7 MN1 OR11G2 ADGRF1 CRYGA C5orf63 GGN FXYD2 PDZRN4 PRDM6 TNFSF18 SLC6A4 ACCSL NACAD ANKRD34A DHH PRICKLE4 ITPKA DSCAM ADRB1
CYP4F12 OR14A16 GP1BA CHKA TSR2 NPR3 TTLL9 IGFL2 CLEC4C P2RY6 ESPNL FOXN2 STMN4 CCDC17 STN1 PANX3 NGB ITIH4 TAF9B ALX4 PRSS55 EXOC3L4 CAPNS2 CYP26A1 GOLGA8H
NUGGC ASB15 NANOS2 ABCA4 MIA HSF4 TAS2R20 KCNA6 NKX1-2 CTAGE9 CYP2E1 DAO SOST TSSK4 GBP6 PLCE1 UBE3C SLITRK3 FOXG1 PRSS33 SERPINB8 PXT1 CTXN2 GPRC6A FXYD3
OR56A3 KCNT1 CRH NUTM2D SLC9C2 CD53 AGXT2 ZBTB34 DAND5 H2BK1 EPX PVRIG CD160 MYO6 GATA6 PCIF1 DRC7 NCR3 GSC DNAJC5B HOXD1 ERLN OR52N5 CTDSP1 APOB
H3-5 GOLGA8T KLHL1 LRRK2 CNTF IL17RA DCBLD1 PIH1D2 UPB1 SH3RF3 SMIM23 SSTR3 CYP7B1 SLCO1B3 CDH19 QNG1 TP73 TMEM156 MAPKAP1 CACNA1S GRAPL TFAP2A TOPAZ1 IRX1 CCR2
STIL PPEF1 NDUFA8 CCDC187 CD300E VSIG10L TMEM229B C10orf105 NCAPH BPIFB1 CALHM3 HORMAD1 PLOD1 TSPO2 MS4A4E LRRN4CL PCDH11X FIBIN GCM1 OR52A5 COL22A1 CEACAM21 FAM221B LTB4R2 ADORA2B
ADIG PRDM13 EBI3 SCML2 NPR1 CFB ANKRD45 STRA8 CEACAM16 TMEM86B CHRDL2 CKM PCDHGB3 DCTN1 DUSP10 PTGDR2 GAD2 C8orf74 ZFPM2 MCHR2 SPAM1 NRG2 NAB1 GDPD3 CABP2
MAP1LC3C SERTAD2 CCNL2 C2CD4D ACE2 ELL MUC22 KIAA1755 MUC16 REEP5 CATSPERH GLCCI1 TNFSF8 KCNN4 NTRK1 HDAC7 PRSS22 TMF1 INSYN1 TRO RNF215 CRB1 RAX TEX19 FSHR
LACC1 GBP3

Silenced gene: TULP3
